# tonzonium bromide-4617

Organism: Homo sapiens
Source: Enrichr library Old CMAP
Set type: genes differentially expressed after treatment with a drug or compound
Resource: http://www.broadinstitute.org/cmap/

Up-regulated or higher (100):
DIMT1 CXCL8 KRT17 FOS GEM SLC30A1 NR3C1 KLF4 KLHL22 SOX10 EFS UCP3 DUSP1 IRS2 PRB4 DDIT3 SGK2 HSPA5 MAFF KLHL24 PI4K2A RGS4 EGR1 DGKE COL19A1
USH1C ARHGEF2 PIM1 C1orf116 PMAIP1 DNAJB9 RNF19B DNAJB1 CLCN6 MVD DNAJC3 INPP5J TNFAIP3 PLEKHM1 CEBPB NR4A2 HERPUD1 SAMD4A CD55 AKR1C2 CTIF NEAT1 CCNG2 BHLHE40 PDGFA
DUSP10 LDLR INSIG1 NFIL3 TRIB3 AQP3 SLC34A2 STC1 JUND FLJ11292 HEG1 HBEGF HSPA6 KLF6 BLZF1 MMP10 SIDT2 RHOB CDKN1A PTGS2 IL11 GNL3LP1 GABARAPL1 MAP3K1 KRT6B
ANGPT4 DDIT4 KLF2 CHAC1 LEP CA5B CXCL3 SAT1 ELF3 JUN CTH ATF3 IL6 PLCE1 NUPR1 SPI1 KLF5 PPP1R15A LARP6 NR4A1 ZFP36 SQSTM1 CYP2W1 ALPG CXCL2

Down-regulated or lower (100):
ACTR8 ADAT1 ADRB2 ANKFY1 ARHGAP11A ASB13 ATAD2B BEX4 CAND2 CCDC51 CDADC1 CDC37L1 CDC7 CHST10 CILK1 CYP39A1 E2F8 ENTPD5 EPM2AIP1 ETAA1 FAM50B FHIP2B FZD3 G0S2 GEMIN4
GEMIN6 GLMN GLT8D2 GPR4 GUCY1A1 H2AC17 HMGA2 HOOK2 INF2 IREB2 KDM4D KIAA0513 KLHL27 LINC01963 LOC220594 MAT2A MCM9 MTERF1 MXD3 MYNN NAT10 NCS1 NDUFAF7 NLRX1 NOL12
NOL6 NOP2 NPY1R OSGEPL1 PAK6 PCTP POLR1G PRICKLE3 PRKX PSRC1 PTGER2 PTK7 PUS7L QTRT2 RANBP6 RBL1 RGS20 RHOBTB2 RRS1 SCAI SETMAR SHROOM2 SLC25A10 SLITRK5 SNTA1
SPC25 STK16 SUZ12P1 THOP1 TMEM132A TMEM168 TMEM268 USP20 WDR19 WDR5B WDR73 YEATS4 ZFP30 ZNF204P ZNF232 ZNF239 ZNF273 ZNF304 ZNF318 ZNF33B ZNF365 ZNF696 ZNF767P ZNF813 ZNF816
